Hexylresorcinol_NCI-H596
Homo sapiens, Harmonizome dataset Tahoe Therapeutics Tahoe 100M Perturbation Atlas

Hexylresorcinol perturbation in NCI-H596 cell line (Tahoe Therapeutics)

Set type: drug perturbation
Association: gene-drug perturbation associations by differential expression of gene following drug perturbation
Measurement: gene expression by RNA-seq

Increased expression (95):
TFRC SPAG9 BAIAP2L1 USP34 NDRG1 SMURF1 TSC22D2 NKD1 FAM13A RAB7A SLIT2 SPTBN1 NAP1L1 FNIP1 ASPH HSPA5 ELL2 ZNF638 COL5A2 YWHAZ LRRFIP1 MMAB EHBP1 RUNX1 DST
NAMPT TXNRD1 PRKDC TENM3 PDIA3 NFAT5 PABPC1 RLF CMIP IGF2 PIK3C2A PKM SEMA3A MAML2 ERO1A GULP1 PTPRG SRRM2 RAB1A EXT1 ZBTB20 FTL SLC38A2 NABP1 ERRFI1
DOCK5 GMDS RERE PITPNC1 ITGB1 GBE1 FLNB BTAF1 HERC4 PRELID2 SND1 NONO HIVEP2 CNKSR3 ITPR2 DLG1 CARD16 ZSWIM6 ZNF292 LMO7 HDLBP ITGA6 ARIH1 ANO6 SYT1
COL6A3 HNRNPC AGAP1 SLC2A3 ZFAND3 RPS12 CAMKMT MYCBP2 TBC1D22A TPT1 YAP1 SLTM MACF1 ANKRD11 PSD3 AKAP13 NAV2 HSP90AA1 FAT1 INTS6

Decreased expression (100):
- PDE4D (phosphodiesterase 4D)
- FN1 (fibronectin 1)
- HNRNPA2B1 (heterogeneous nuclear ribonucleoprotein A2/B1)
- RPS6 (ribosomal protein S6)
- CD55 (CD55 molecule (Cromer blood group))
- APP (amyloid beta precursor protein)
- TCF12 (transcription factor 12)
- SHANK2 (SH3 and multiple ankyrin repeat domains 2)
- EGFR (epidermal growth factor receptor)
- NUFIP2 (nuclear FMR1 interacting protein 2)
- PDLIM5 (PDZ and LIM domain 5)
- LPP (LIM domain containing preferred translocation partner in lipoma)
- PDE3A (phosphodiesterase 3A)
- THSD4 (thrombospondin type 1 domain containing 4)
- HNRNPD (heterogeneous nuclear ribonucleoprotein D)
- ZC3HAV1 (zinc finger CCCH-type containing, antiviral 1)
- KANSL1 (KAT8 regulatory NSL complex subunit 1)
- ARID2 (AT-rich interaction domain 2)
- ANKRD12 (ankyrin repeat domain 12)
- PTMA (prothymosin alpha)
- AOPEP (aminopeptidase O (putative))
- ATP2B1 (ATPase plasma membrane Ca2+ transporting 1)
- PRKD3 (protein kinase D3)
- ATP9B (ATPase phospholipid transporting 9B)
- PARD3 (par-3 family cell polarity regulator)
- GRB10 (growth factor receptor bound protein 10)
- HNRNPU (heterogeneous nuclear ribonucleoprotein U)
- HSP90B1 (heat shock protein 90 beta family member 1)
- VIM (vimentin)
- RBPJ (recombination signal binding protein for immunoglobulin kappa J region)
- MCL1 (MCL1 apoptosis regulator, BCL2 family member)
- ELOVL5 (ELOVL fatty acid elongase 5)
- MT2A (metallothionein 2A)
- RPLP1 (ribosomal protein lateral stalk subunit P1)
- SLC38A1 (solute carrier family 38 member 1)
- SLC2A13 (solute carrier family 2 member 13)
- MAP4K4 (mitogen-activated protein kinase kinase kinase kinase 4)
- RIGI (RNA sensor RIG-I)
- BBX (BBX high mobility group box domain containing)
- TMSB10 (thymosin beta 10)
- CDH13 (cadherin 13)
- MARCHF7 (membrane associated ring-CH-type finger 7)
- TTC3 (tetratricopeptide repeat domain 3)
- FNDC3A (fibronectin type III domain containing 3A)
- JMJD1C (jumonji domain containing 1C)
- KDM2A (lysine demethylase 2A)
- MYO10 (myosin X)
- CTIF (cap binding complex dependent translation initiation factor)
- SMAD3 (SMAD family member 3)
- LRBA (LPS responsive beige-like anchor protein)
- YWHAG (tyrosine 3-monooxygenase/tryptophan 5-monooxygenase activation protein gamma)
- PTPRM (protein tyrosine phosphatase receptor type M)
- FNDC3B (fibronectin type III domain containing 3B)
- SAMD4A (sterile alpha motif domain containing 4A)
- SGIP1 (SH3GL interacting endocytic adaptor 1)
- AKAP12 (A-kinase anchoring protein 12)
- CERS6 (ceramide synthase 6)
- GAPDH (glyceraldehyde-3-phosphate dehydrogenase)
- RPL12 (ribosomal protein L12)
- HSPH1 (heat shock protein family H (Hsp110) member 1)
- PRKCA (protein kinase C alpha)
- PLCB1 (phospholipase C beta 1)
- CTNNA1 (catenin alpha 1)
- IGF2BP2 (insulin like growth factor 2 mRNA binding protein 2)
- CPEB4 (cytoplasmic polyadenylation element binding protein 4)
- SETD5 (SET domain containing 5)
- TAX1BP1 (Tax1 binding protein 1)
- SRPK2 (SRSF protein kinase 2)
- NHSL1 (NHS like 1)
- NALF1 (NALCN channel auxiliary factor 1)
- ROBO2 (roundabout guidance receptor 2)
- KTN1 (kinectin 1)
- TAS2R14 (taste 2 receptor member 14)
- DSCAM (DS cell adhesion molecule)
- FOXP1 (forkhead box P1)
- ATXN1 (ataxin 1)
- TRIO (trio Rho guanine nucleotide exchange factor)
- DOCK4 (dedicator of cytokinesis 4)
- KMT2C (lysine methyltransferase 2C)
- SRGAP1 (SLIT-ROBO Rho GTPase activating protein 1)
- ESYT2 (extended synaptotagmin 2)
- NBEAL1 (neurobeachin like 1)
- DCBLD2 (discoidin, CUB and LCCL domain containing 2)
- TAF15 (TATA-box binding protein associated factor 15)
- SBF2 (SET binding factor 2)
- RNF213 (ring finger protein 213)
- ALCAM (activated leukocyte cell adhesion molecule)
- RORA (RAR related orphan receptor A)
- AKAP9 (A-kinase anchoring protein 9)
- ANKRD28 (ankyrin repeat domain 28)
- PLEKHA5 (pleckstrin homology domain containing A5)
- RPLP2 (ribosomal protein lateral stalk subunit P2)
- PRRC2C (proline rich coiled-coil 2C)
- EGR1 (early growth response 1)
- ENO1 (enolase 1)
- HSP90AB1 (heat shock protein 90 alpha family class B member 1)
- RABGAP1L (RAB GTPase activating protein 1 like)
- JARID2 (jumonji and AT-rich interaction domain containing 2)
- IQGAP1 (IQ motif containing GTPase activating protein 1)
- ANKHD1 (ankyrin repeat and KH domain containing 1)
